Gene list: CEACAM19
Species: Homo sapiens
Database: Harmonizome dataset LINCS L1000 CMAP CRISPR Knockout Consensus Signatures
Description: CEA cell adhesion molecule 19 (NCBI Entrez Gene Database, 56971)
Link: https://ncbi.nlm.nih.gov/gene/56971
Set type: gene perturbation
Association: gene-gene associations by differential expression of gene A following perturbation of gene B
Measurement: gene expression by L1000 assay

Increased expression (250):
IFI44L IFIT1 GNAS IFI44 MX1 IFI27 ISG15 SSBP2 HERC6 OAS2 IFI6 PTGS2 CXCL10 KYNU S100A9 RSAD2 S100A8 CA2 BST2 PEG3 OAS1 IFIT3 KRT23 AK4 CHI3L1
TNFAIP3 UBE2L6 ALDH7A1 COG7 ADGRL2 CD52 ARID4A DDX60 CSTA GCH1 IFITM3 SLPI XAF1 ARPP19 ATP6V1D LMO2 CPVL TNNT1 GBP1 CD59 HOMER1 TM4SF1 OAS3 TMSB15A LAMP3
MX2 CES1 GSTM3 RAB5IF LGALS3BP IFIH1 HERC5 BEX4 CTTN ADM TNFSF10 AKR1B10 MUC5AC RTP4 TSPAN31 LYZ STAT1 NQO1 ENC1 PSMB8 BEX3 FOXG1 NEBL CYP4B1 MBD2
SAT1 SOX11 IFIT5 CRABP2 AKR1C3 FHL1 ARMCX1 ABLIM1 CLEC2B OXTR IFITM1 PTHLH PTPRN2 DPYD F2R TSPAN5 CXCL8 CCDC6 DLK1 LGALS13 FABP7 BCL2A1 SP100 MYBPC1 IL1RN
SLC6A14 MIR22HG TRIM22 GASK1B RAD23B DLST KLF9 AP1S2 IER5 CKS2 AKR1C2 MAL TRPS1 RASGRP1 NCOA3 PLSCR1 ASH2L SH3BGR GABRP TMEM45A FLRT3 FBN2 PAN2 LMO3 F3
ARMCX2 RGS4 GUSBP3 NIBAN1 RIGI SELL SLC2A10 MYL6B SPRR1B BCL11A FABP5 CD200 RGS10 NCALD PLPBP RGCC FKBP1B IKBKE COX5A EPAS1 ATF3 SP110 ISG20 IRF9 CAPN3
LOX GPC3 BBOX1 ITM2A ALB EMX2 RAB11FIP1 EGR2 HSPA8 MRPS16 PSTPIP2 ZBTB38 HEY1 PSMB9 CDKN1A CRK ABAT CDC42 PCLAF IL6ST EMC3 CHMP1B SELENOP CEL NOX4
CST3 HLA-E SPRR3 RPL26L1 CD36 ATP2B4 LY96 UQCRH CTSS TRIM29 ZNF277 KRT5 UQCRC2 EFEMP1 MAFF TYRP1 VCAN TPBG SRPX2 DOK5 CA12 ERAP2 MAPK6 TMA7 EFNB3
ARHGEF6 UBE2H PLAUR GYPC RPS6KA3 PCP4 PSMA7 RFTN1 ANXA1 PTGER4 S100A14 HLA-B FGG CREB3L1 SORT1 CSRP3 TREM1 NR1D2 TAP1 KCNJ15 NCF2 RPL26 MACROH2A1 MEG3 FZD3
HNMT PDIA3 CEP15 BAX LZTS3 EDN3 HSPD1 ETS1 C1orf54 EIF2S2 MBOAT2 CRABP1 KLK7 F2RL1 GIMAP4 DEFB4A APOA1 SYT11 PITX3 CCNG1 ARPC5 NIPAL2 RSL1D1 RPS14P3 ACOX2

Decreased expression (249):
JCHAIN, COL6A2, WASHC4, CD320, ADIRF, TPSAB1, RAMP1, TSPAN8, NVL, DEGS1, FBLN1, CEBPA, CTBP2, REG1A, AGR2, CHN1, ARNT2, SERINC5, CRISPLD2, CHAC1, PLPP1, CAV1, SLC3A1, PTCH1, BGN,
CARMIL1, CCN3, HIP1R, DDAH1, COPS7A, BRCA1, CD9, RBM47, HOXB6, PLK1, MT1M, ZBTB18, HLA-DQA1, CXCL5, SLCO4A1, PACSIN2, PRKCZ, BMP4, PRPF3, SOX13, REG1B, CSGALNACT1, RPS4Y1, KRT20, GRB14,
FKBP11, GNG12, CALCA, DDX39A, NNMT, CCL2, ELN, PLCB3, FOXM1, PDE9A, ANKRD10, OLFM4, KANK2, ENPP2, FABP1, UGT8, NKG7, TIMM17B, TNFRSF1A, PRR5, MICALL2, DPY19L1, RAD51AP1, TBX3, SNRNP70,
LTBP2, TPI1, HERPUD1, VAMP1, NR5A2, POU2AF1, ARHGEF10, SLC30A1, EEF1A2, SNX13, TRPM4, CD79A, POLG2, C1R, PIEZO1, REG3A, TIMP4, PLXNB2, SLC25A1, CDC45, JAG1, CD81, CHKB, SLC39A8, PXN,
RBM34, ITM2C, PLAAT3, UPF3A, PMP22, EIF3B, NBL1, DKFZP586I1420, RAB20, PAEP, COMP, ZNF532, LPCAT1, C2CD2, PRODH, COL14A1, TSPAN13, EML3, MICU2, HSPA2, PLXND1, NBPF10, GNA11, HLA-DPA1, SPINK1,
APMAP, SKIC2, CENPM, BAHCC1, ZCCHC24, FGFR3, ARHGAP29, DGS2, AMDHD2, SDC1, CTH, PIM2, PDE4D, ITPR3, GAL3ST1, AEBP1, SCUBE2, ODC1, MET, SPC25, TXLNA, CFD, GPRC5C, ARHGEF18, LGR5,
ENAH, THAP7, LUM, NEFH, PPP3CA, NCOA2, JPT2, SEPTIN2, SLC19A2, ENPP4, MCM5, NDRG1, FBLN2, MGLL, CDCA3, CENPB, LUC7L3, CST7, PSPH, CALCB, RBM10, PRRC2A, SDHA, DNAAF5, SLC1A1,
SCLY, STAT3, SPON2, SPATA20, SAFB2, TPP2, PPP2R3B, ZBED1, CDH17, BCHE, LAMP1, DSP, XYLT2, KIF18B, INPP5A, NCOR2, GBA1LP, NLGN4X, FAM53B, BRD1, UPP1, PLEC, INTS1, SLC38A10, CAV2,
TRIO, LSS, AKT1, PPP1R10, SUN1, PAPSS1, PSAT1, RREB1, RBM6, PARPBP, LRFN4, PIK3CA, BMP2, HOXA10, MDC1, HSPA13, HOXB7, MALL, RIN2, NOP2, ERBB3, PMM1, SMARCA4, DHCR24, KLRD1,
AP2A2, NFE2L3, GOLIM4, HCRT, CARD10, TERF1, TFF3, MAZ, SDC3, SIGMAR1, SYNRG, IRS2, HMGB1, PCK1, DHRS11, PTGDS, ACTN4, FAM50A, MAD1L1, YBX3, CLK2, ACADVL, MRM2, ST6GAL1
